Gene set: Celiac Coupled Suppressed Metabolic GSE131705 1
Species: Homo sapiens
Database: Enrichr library RNAseq Automatic GEO Signatures Human
Study: GSE131705
Set type: genes differentially expressed between conditions of a GEO RNA-seq study

Up-regulated or higher (250):
CD24 MUC2 TPX2 SLC9A7 DTX3L TRIM27 ANKRD22 CD3G GBP2 LAX1 BTN2A2 KIF11 EXO1 APOL3 AGR2 SEL1L3 OAS2 HMGB3 CPNE5 PSMB9 ASPHD2 TTF2 SSBP1 EME1 TPM4
CCL11 CIITA ENAM HMGB2 SLC38A1 RRBP1 LAP3 NDC80 KMT5A POLD3 DIAPH3 RTKN2 IKZF3 MTHFD2 RHEX ORAI2 BCL10 CENPK LDHB MANF IGFBP5 PSMA5 PRC1 SAMD9L OSBPL3
PLA2G7 CCNB1 IFI27 CKAP4 KNL1 WARS1 HJURP NEK2 KLHL6 CDCA8 JAK2 NAP1L4 BTN3A1 PARP14 DERL3 FGL2 SLFN11 PDK1 NETO2 PCNT DBF4 SLAMF7 NCOA3 UBE2S TYMP
SLC39A7 PBK ERLEC1 ITFG2 FAM120AOS STK4 BICD1 PSME1 ANKRD36BP2 SSRP1 BMS1P4 UBE2Z ATM CDC6 CEP78 CEP55 CDK1 SMC2 PSMD12 ZNF580 IGHM TMEM63A CDV3 KIF15 BRCA2
LRG1 PTPN7 KIF20B GBP4 TAF13 KIF14 AC013461.1 CENPF SLC1A4 PPM1G HELLS CXCL9 MLEC GBP1 CMTM6 PARP9 NEDD8 LMNB1 MAP3K5 NCAPD3 PSMA4 EHF REG4 IGLL5 ARHGEF39
TNFAIP2 FCRL5 GLCCI1 SGO2 PRDM1 TAP1 TRAM2 EIF4G1 EZH2 DLGAP5 SMC4 DDHD1 VRK1 HMGXB4 FBXW7 SLFN5 TFRC XRN1 TENT5C APOL1 GNPNAT1 PLK1 HSP90B1 PRR5L IKZF2
TOP2A LRP8 CD38 DEPDC1 PAPPA POLR2J3 VAMP1 AK1 PRR11 MZB1 MKI67 HLA-E CIMAP1B FASN KIF4A DUSP4 CDCA2 AC138517.6 CENPE APOL6 PPARGC1B LPIN1 PAQR4 MPC1 SNX10
ZFP42 TAPBP FKBP14 NLRC5 IRF9 ODC1 MYCBP2 STAT1 TMEM165 TIGIT MAGOHB PHF11 SPDL1 AMD1 MCM4 AURKA DOCK10 GBP5 OAS3 SPATS2 FRMD3 TACC3 NCAPG GOLGA3 XBP1
CCT3 CHLSN TNFAIP3 HNRNPM CXCL11 SPCS3 WDFY1 TYMS NUSAP1 SERPINB6 SEPTIN6 ACTR2 ALDH1L2 SLC7A11 CLSPN ASPM FKBP11 HERPUD1 KNTC1 IPO8 CEP128 TIMM17A BIRC3 GTSE1 BRCA1
CHST12 TBC1D4 LYAR CENPL XRCC4 LMO4 RRM2 STK17A IRF1 TRIM69 CCNA2 RANBP1 FAM107B HSP90AA1 CIP2A MSI2 HMMR ACKR4 HEATR3 NOP56 NXPE3 RNF213 BUB1 SLC15A2 LPL

Down-regulated or lower (250):
ABCB1, ABCC2, ABCG2, ABCG5, ACAA2, ACADM, ACADSB, ACAT1, ACE, ACOX1, ACSM2B, ADH4, ADH6, ADI1, AGMO, AGPAT3, AKAP19, ALDOB, ALPI, ANK3, ANKH, ANO10, ANXA13, AOC1, APOA1,
APOA4, APOB, APOC3, APOC4-APOC2, AQP7, ARHGAP35, ASAH2, ATP9A, BDH2, BPHL, BST1, BTNL8, C17orf78, C1orf115, C3orf85, CAMK2N1, CAMLG, CCDC152, CD36, CDHR2, CDHR5, CDKN2B, CISD1, COBL, COQ6,
CTPS2, CTSE, CYB5A, CYBRD1, CYP2B7P, CYP2C9, CYP3A4, CYP4F2, CYP4V2, DGAT1, DGAT2, DHRS7, DIP2C, DLEC1, DNASE1, DPP4, DRC12, DSC2, DSP, EDN1, EEIG1, EIF4EBP2, ELP2, ENPEP, ENPP3,
EPB41L4B, EPHX2, ETFDH, FABP2, FBP1, FLVCR2, FMO5, FOXN3, FTH1, GALT, GATA6, GCNT4, GK, GLIPR1L2, GLRX, GNG12, GOLIM4, GRAMD1B, GRB10, GSTA2, HACL1, HADHB, HCN3, HDAC5, HMGCS2,
HPGD, HSD17B11, HSDL2, HYI, IGFBP3, IGIP, INSR, IRS2, ITM2B, IYD, KAT14, KCNK10, LAMA1, LEAP2, LRAT, LRRC75A, LTBP1, MAF, MAFK, MAPKAPK3, MATN2, ME1, MEP1A, MEP1B, MERTK,
MGAM, MIA2, MME, MOCS1, MTARC2, MUC13, NBR1, NCKAP1, NCOA1, NDN, NR1H3, NR3C1, OAF, PAG1, PALS1, PBLD, PCK1, PDK4, PDZK1, PELI2, PEPD, PGRMC2, PHYH, PINK1, PIWIL2,
PLD1, PLIN2, PLOD2, PPP1CC, PPP1R1A, PRAP1, PRKAB2, PRR15, PRXL2A, PTEN, PTGR1, PTGR3, PTPN3, PTPRF, PURA, REEP3, RHOBTB2, RPL13A, RPL17-C18orf32, RPL34, RTN4, RUNDC3B, S100G, SCARB1, SCIN,
SCN2A, SDR39U1, SELENOP, SEMA3B, SEMA5A, SEMA6A, SEMA6C, SH2D7, SIGLEC15, SIRPA, SLC10A2, SLC13A2, SLC17A4, SLC19A1, SLC1A1, SLC28A2, SLC2A12, SLC2A2, SLC2A5, SLC35G1, SLC39A4, SLC3A1, SLC46A1, SLC5A1, SLC6A19,
SLC6A4, SMIM24, SMLR1, SNX24, SORBS3, SORD, SORL1, SSX2IP, STAU1, SULT1B1, SULT2A1, SYNPO2, TBPL1, TBX3, THRB, THSD4, TIMP2, TM4SF4, TMED4, TMEM139, TMEM229A, TMEM25, TMEM37, TMEM45B, TMEM59,
TOR1AIP2, TRAK1, TREH, TRHDE, TRPM6, TSC22D1, TSHZ1, TSPAN3, TTR, TUSC3, UACA, UGT1A1, UGT1A8, UGT2B7, UNC5D, USP37, VEGFA, VNN1, VPS35, XPNPEP2, XPR1, ZBTB20, ZFP36L1, ZFYVE19, ZNF395
